Gene set: Baicalin_CHP-212
Species: Homo sapiens
Database: Harmonizome dataset Tahoe Therapeutics Tahoe 100M Perturbation Atlas
Description: Baicalin perturbation in CHP-212 cell line (Tahoe Therapeutics)
Set type: drug perturbation
Association: gene-drug perturbation associations by differential expression of gene following drug perturbation
Measurement: gene expression by RNA-seq

Increased expression (100):
- VCL (vinculin)
- DDX1 (DEAD-box helicase 1)
- UBR5 (ubiquitin protein ligase E3 component n-recognin 5)
- MSI2 (musashi RNA binding protein 2)
- HELZ (helicase with zinc finger)
- MYCN (MYCN proto-oncogene, bHLH transcription factor)
- FAM13A (family with sequence similarity 13 member A)
- VMP1 (vacuole membrane protein 1)
- NALF1 (NALCN channel auxiliary factor 1)
- TRIB2 (tribbles pseudokinase 2)
- ZMIZ1 (zinc finger MIZ-type containing 1)
- NPAS2 (neuronal PAS domain protein 2)
- HNRNPC (heterogeneous nuclear ribonucleoprotein C)
- HILPDA (hypoxia inducible lipid droplet associated)
- VEGFA (vascular endothelial growth factor A)
- ZNF638 (zinc finger protein 638)
- DTNA (dystrobrevin alpha)
- PPFIBP1 (PPFIB scaffold protein 1)
- GBE1 (1,4-alpha-glucan branching enzyme 1)
- CDH10 (cadherin 10)
- KMT2C (lysine methyltransferase 2C)
- LPIN1 (lipin 1)
- ZSWIM6 (zinc finger SWIM-type containing 6)
- SLC6A6 (solute carrier family 6 member 6)
- TPM1 (tropomyosin 1)
- DNMBP (dynamin binding protein)
- TLE4 (TLE family member 4, transcriptional corepressor)
- PDLIM5 (PDZ and LIM domain 5)
- MED13L (mediator complex subunit 13L)
- AGAP1 (ArfGAP with GTPase domain, ankyrin repeat and PH domain 1)
- SMYD3 (SET and MYND domain containing 3)
- KDM4C (lysine demethylase 4C)
- CTNND1 (catenin delta 1)
- SLC2A3 (solute carrier family 2 member 3)
- MYH9 (myosin heavy chain 9)
- THBS1 (thrombospondin 1)
- PDE8A (phosphodiesterase 8A)
- GSE1 (Gse1 coiled-coil protein)
- LUC7L3 (LUC7 like 3 pre-mRNA splicing factor)
- HNRNPA1 (heterogeneous nuclear ribonucleoprotein A1)
- ASPH (aspartate beta-hydroxylase)
- SEPTIN9 (septin 9)
- RNF150 (ring finger protein 150)
- ANKS1A (ankyrin repeat and sterile alpha motif domain containing 1A)
- NCOR2 (nuclear receptor corepressor 2)
- SOX9 (SRY-box transcription factor 9)
- COL4A1 (collagen type IV alpha 1 chain)
- KMT2E (lysine methyltransferase 2E (inactive))
- FUS (FUS DNA/RNA binding protein)
- FNDC3B (fibronectin type III domain containing 3B)
- ZNF148 (zinc finger protein 148)
- HIVEP2 (HIVEP zinc finger 2)
- MED13 (mediator complex subunit 13)
- SLITRK6 (SLIT and NTRK like family member 6)
- RAD51B (RAD51 paralog B)
- PFKFB4 (6-phosphofructo-2-kinase/fructose-2,6-biphosphatase 4)
- PRKCA (protein kinase C alpha)
- NDRG1 (N-myc downstream regulated 1)
- PTPRD (protein tyrosine phosphatase receptor type D)
- DDIT4 (DNA damage inducible transcript 4)
- ZC3HAV1 (zinc finger CCCH-type containing, antiviral 1)
- INTS6 (integrator complex subunit 6)
- DIP2C (DIP2 acetate--CoA ligase C (putative))
- ACTN1 (actinin alpha 1)
- JARID2 (jumonji and AT-rich interaction domain containing 2)
- MYO1E (myosin IE)
- PLOD2 (procollagen-lysine,2-oxoglutarate 5-dioxygenase 2)
- HNRNPA2B1 (heterogeneous nuclear ribonucleoprotein A2/B1)
- SSBP3 (single stranded DNA binding protein 3)
- QKI (QKI, KH domain containing RNA binding)
- EEF1A1 (eukaryotic translation elongation factor 1 alpha 1)
- EIF2AK2 (eukaryotic translation initiation factor 2 alpha kinase 2)
- CADM1 (cell adhesion molecule 1)
- ARHGAP32 (Rho GTPase activating protein 32)
- RYBP (RING1 and YY1 binding protein)
- ERO1A (endoplasmic reticulum oxidoreductase 1 alpha)
- SMAD3 (SMAD family member 3)
- BBX (BBX high mobility group box domain containing)
- NR4A3 (nuclear receptor subfamily 4 group A member 3)
- PPM1D (protein phosphatase, Mg2+/Mn2+ dependent 1D)
- SCARB1 (scavenger receptor class B member 1)
- PHIP (PHIP subunit of CUL4-Ring ligase complex)
- CXXC5 (CXXC finger protein 5)
- TIMP3 (TIMP metallopeptidase inhibitor 3)
- DPH6 (diphthamine biosynthesis 6)
- PRKCE (protein kinase C epsilon)
- RBM20 (RNA binding motif protein 20)
- FERMT2 (FERM domain containing kindlin 2)
- NFIX (nuclear factor I X)
- UBR3 (ubiquitin protein ligase E3 component n-recognin 3)
- AP1G1 (adaptor related protein complex 1 subunit gamma 1)
- GRB10 (growth factor receptor bound protein 10)
- RFX2 (regulatory factor X2)
- DUSP10 (dual specificity phosphatase 10)
- MCL1 (MCL1 apoptosis regulator, BCL2 family member)
- STK38L (serine/threonine kinase 38 like)
- RARA (retinoic acid receptor alpha)
- PANK3 (pantothenate kinase 3)
- TNRC6A (trinucleotide repeat containing adaptor 6A)
- PCBP2 (poly(rC) binding protein 2)

Decreased expression (100):
IGF2, NRG1, SYT1, HSPA5, PTMA, GAPDH, GULP1, NCAM2, MAP1B, LIMCH1, VIM, RPL23, RPL35A, RPS6, TPT1, TMSB10, CADM2, COL4A5, SCN9A, DLC1, LSAMP, NBEA, GPC5, RPL19, LINGO2,
AKAP12, CPED1, NUCKS1, COL1A1, TENT5A, CACNA2D1, EIF1, SCG2, ENO1, MBD5, RPS24, SOS1, CENPF, GARS1, PLEKHA5, RPS3, COL3A1, TOP2A, PLCB1, RPLP1, PCDH9, B2M, STC1, RSL1D1, ANKS1B,
RPL12, DKK2, LGR5, HSP90AB1, NUFIP2, CSDE1, ATRNL1, TAF1D, ACTG1, KPNB1, FTL, RPL36, IFI16, RPL11, RPS21, ZNF804A, KLF6, NAP1L1, TNRC6B, SCD, TCF7L2, S100A6, RPS5, EDEM3, AOPEP,
IER3, ITGA1, NFE2L2, FBXW7, CCND1, TOX, RACK1, RAD21, IARS1, NME2, CD36, COL4A6, ARHGAP24, RPL31, FRMD4A, ITGA2, DDX5, RPS27A, RPS8, LIMS1, RHOBTB3, GDF15, TMTC2, RPL37A, AFF3
